Gene set: BRD-K17854062
Species: Homo sapiens
Database: Harmonizome dataset LINCS L1000 CMAP Chemical Perturbation Consensus Signatures
Set type: small molecule perturbation
Association: gene-small molecule associations by differential expression of gene following small molecule perturbation
Measurement: gene expression by L1000 assay

Increased expression (259):
OTUD4, RBM25, HSP90B2P, ATG4B, MAP3K4, EIF4E2, MORC3, REST, BCOR, MAPK1IP1L, SETD1B, PPP2R1B, RAC1, ZCCHC2, UBE2W, PRPF3, PSEN1, RAF1, ZCCHC14, ZNF223, ZNF263, STK25, CSE1L, ITGB5, SNX19,
PGRMC2, AREL1, CYP3A7, SMARCA2, CDK1, FARP2, YTHDF3, RCOR1, WAPL, UBE2Z, ATG2B, GPR17, ZNF211, G3BP1, RBM4B, DCP2, ZNF410, NUP62, OTUD3, MAP3K9, ZBTB6, PITPNB, YTHDF2, LUC7L3, CHERP,
CLINT1, XPO1, CYP39A1, DDI2, APOOL, PRCC, FOXN2, NUP153, SIM1, GABRA4, PRKAB2, RAD21, DEPDC1, PTDSS1, RBM15, ACBD3, LTN1, CDCA8, KPNA2, USP1, IMPACT, ARL6IP1, ENY2, SUSD6, GOLGA8H,
INTS15, NXF1, IL13RA2, GMNN, CDK12, ZNF480, TGS1, PRR14L, SPG7, WDR59, ROBO1, SUPT16H, NUP214, UBXN2B, CENPT, ATP6AP2, CUL3, CABYR, UTP3, ZNF266, YY1AP1, BRD8, LARP4, CDC73, SRSF11,
TERF1, FBXO5, MICALL2, TOPORS, PLAAT1, MRFAP1L1, MRM2, CDK13, BACE1, KLF11, CNOT6, BUB3, MMP16, KIF13A, COIL, PIKFYVE, ASPM, GTF2E1, EIF3B, COPS3, RASA1, MBD4, STAU1, RBPJ, AMMECR1,
DAZL, HNRNPH1, HELZ, SPP2, RACGAP1, KCNMA1, ZNF302, SYNJ1, MYBL1, HS3ST3A1, ZMPSTE24, INTS8, BLCAP, AP1G1, MIOS, ETF1, MMP3, TUBG2, ZBTB11, CDC23, CBR1, ACAP2, NUP50, ATP10D, RBL2,
API5, TRPS1, LECT2, WDR26, GPRASP3, DKC1, IMMT, CASC3, RIPOR2, TAF4, ZNF419, ZNF492, TNIP3, SPAST, ZFP64, SEC14L1P1, ARHGEF12, GSTM3, TBK1, ZNF638, SUSD5, NTNG1, SGCD, MAP3K5, RNF114,
AKAP10, EIF4A2, ZXDC, TRIP12, AUTS2, VPS4B, ZNF329, IFNA2, NHS, HERC4, TATDN2, HMG20A, HDLBP, TYW2, CDC42EP3, DDIT3, BRD4, DHX29, BTAF1, INTS6, CHTOP, FMR1, PASK, MED8, KRTAP5-9,
PHF8, TFAP2A, SPAG1, MINPP1, PLPPR1, PCCA, CYP2C8, AIRIM, ACSL4, DPF2, ZNF174, TMX2, BCLAF1, MED14, UQCRB, CPEB3, EDDM3B, TMPO, ZNF83, ATP6V1A, ACAD8, NAA50, STK3, RBM26, ZBTB3,
N4BP2L2, RPRD2, ZSCAN31, UBE2D1, ICMT, ATG14, SAR1B, UBQLN2, SLCO1B3, ARL15, IRF2, SEC24A, USP22, SLC6A2, SGMS1, PDE2A, HAUS3, SUN1, IKZF2, CLK4, ANGEL1, FOCAD, PRKAR1A, INPP5B, KLHL2,
UBE3A, ATMIN, TMEM39B, HNRNPA2B1, USP21, PATJ, RSBN1, GSE1, NFS1

Decreased expression (292):
RFC2, ZNF91, PDE1B, HS1BP3, FAM107A, BAG1, ESPN, CHRNB1, NT5C, KCNIP2, LRRC23, AMDHD2, GAST, IGFALS, METRN, TWF2, POM121, PDLIM1, DIO3, TLE5, PRR34, CDH22, ROM1, WNT8B, PALLD,
SNCAIP, EFEMP2, GALK1, LHX1, MORN1, POMC, VILL, GSDMD, TNS4, HES1, PDIA2, ZKSCAN1, SLC50A1, TTYH1, RAB32, RFX2, DCAKD, MEGF8, GABRD, SPEF1, NAGLU, ANKRD1, SIT1, HEMK1, TAPBPL,
IGF2-AS, RCBTB2, LEP, TPPP, FFAR3, ZDHHC24, ABHD14A, HAAO, GLP1R, PTPRCAP, DEFA6, PLEKHJ1, TMC6, NRXN1, LTBR, ZNF428, NUDT18, PRELID3A, IL18BP, GPR161, MPI, TSR3, SRR, PAQR6, MRPS18A,
ARFIP2, ADGRG1, IER3, GUCA1B, PPARG, LMX1B, NOP14-AS1, XYLB, DHRS12, PLCH2, ARHGAP15, TCTN2, FGF6, H2AZ2, FER, DNAJC1, ERCC1, APBA1, NHERF4, MRAS, HRH2, THEM6, PRKCG, RNF126P1, TBX2,
PYCR3, HDAC11, CCDC85B, NFKBIA, ABHD11, CYP2W1, C10orf95, TMEM121, MELTF, STON1, WWOX, SHARPIN, MIPEP, TNFRSF14, GPR162, TRIM16, PHYH, A4GALT, USP14, CCKBR, KLK14, KRT19, B3GNT3, GEMIN7, ZNF787,
P3H3, PEX5, FARSA, CD1B, ASAP2, FBRS, PARN, MSRB2, DSTN, ZC4H2, CHMP1B, TAF10, NMB, C3orf18, RASA3, RABAC1, PMVK, ZMYND10, AGPAT2, EPN1, BPHL, ZNF219, RSL1D1, CHST11, NDRG4,
PRR7, MZB1, SCNN1D, TUBGCP4, RAB40C, SIX5, HYI, GATC, ACADS, PCBP4, ADGRE5, ADRA2B, TMPRSS5, BSPRY, GFER, SEMA3B, CWF19L1, NOL12, NFKBIL1, TUSC2, FXYD6, AKAP4, GSN, CCDC170, STX11,
NAALADL1, APOO, SLC6A11, ALDH3B1, IBA57, R3HCC1, KCNK10, PTP4A3, FBN2, NOS1, HOOK2, MYBPC3, EVX1, COQ4, TAF6L, ZNF576, MATN4, SACK1E, STX10, BOK, CYBA, LINC01260, RIPOR1, ZNF423, KCNQ1DN,
PITPNM1, DYNC2I1, SLC27A6, TNFRSF21, IL10RB, CYB561, CAMKMT, KRT6B, VEGFB, CZIB, PLIN3, MCAM, DNAAF8, NOS3, CAPN11, SOX9, PAOX, AP4M1, PDE9A, TMEM160, ABCG2, KRT17, DENND5B, NABP2, CPPED1,
RAB3IL1, RPL14, TRIOBP, MAK, SPRR1A, TBC1D22A, SLC14A2, RIN1, PTGES2, NRL, RAB29, JAK3, RNF126, P2RX4, BCL7C, KRT16, CTSS, REL, DGCR6L, CFAP298, LIPF, UBTD1, FGF17, ALX3, ETHE1,
GTF3A, ABR, OCA2, HMHB1, CNPY4, KANK3, WHRN, ERF, IDH2, RFXANK, DLEC1, MXD4, AQP7, PTCRA, SLC22A7, UCK2, FTSJ1, ZMAT3, TIMM50, NFKB2, CHRNA2, ELAC1, ING4, NAA80, ERC1,
CDK18, DIXDC1, BBOX1, TINAGL1, IER3IP1, SPRY2, GLTP, SLC12A4, SLC4A4, GCK, VIPR2, TSPAN31, TULP1, CYC1, RHOB, CTNND2, CDKN2B
